Organism: Homo sapiens
Source: Harmonizome dataset CMAP Signatures of Differentially Expressed Genes for Small Molecules
Set type: small molecule perturbation
Association: gene-small molecule associations by differential expression of gene following small molecule perturbation
Measurement: gene expression by microarray

Increased expression (98):
- CSPG5 (chondroitin sulfate proteoglycan 5)
- GLS (glutaminase)
- BANK1 (B cell scaffold protein with ankyrin repeats 1)
- SLC26A6 (solute carrier family 26 member 6)
- PPP1R7 (protein phosphatase 1 regulatory subunit 7)
- ZNF174 (zinc finger protein 174)
- TRMT2A (tRNA methyltransferase 2A)
- OPA3 (outer mitochondrial membrane lipid metabolism regulator OPA3)
- TNNI3 (troponin I3, cardiac type)
- TSC22D2 (TSC22 domain family member 2)
- CLIP4 (CAP-Gly domain containing linker protein family member 4)
- COPE (coat protein complex I subunit epsilon)
- TRAF6 (TNF receptor associated factor 6)
- NRXN3 (neurexin 3)
- TRIM3 (tripartite motif containing 3)
- KIF2A (kinesin family member 2A)
- PLK3 (polo like kinase 3)
- TNFRSF25 (TNF receptor superfamily member 25)
- AP1M2 (adaptor related protein complex 1 subunit mu 2)
- FOXJ3 (forkhead box J3)
- GPC3 (glypican 3)
- PER1 (period circadian regulator 1)
- ZNF510 (zinc finger protein 510)
- ERCC1 (ERCC excision repair 1, endonuclease non-catalytic subunit)
- BRCA2 (BRCA2 DNA repair associated)
- SMARCA2 (SWI/SNF related BAF chromatin remodeling complex subunit ATPase 2)
- PACS1 (phosphofurin acidic cluster sorting protein 1)
- SCN11A (sodium voltage-gated channel alpha subunit 11)
- MICAL2 (microtubule associated monooxygenase, calponin and LIM domain containing 2)
- SPATA2L (spermatogenesis associated 2 like)
- DPYSL3 (dihydropyrimidinase like 3)
- GABARAPL1 (GABA type A receptor associated protein like 1)
- NR4A1 (nuclear receptor subfamily 4 group A member 1)
- CEP104 (centrosomal protein 104)
- AKR7A3 (aldo-keto reductase family 7 member A3)
- ZFYVE9 (zinc finger FYVE-type containing 9)
- RDH11 (retinol dehydrogenase 11)
- STC1 (stanniocalcin 1)
- CEP290 (centrosomal protein 290)
- CAND2 (cullin associated and neddylation dissociated 2 (putative))
- NF1 (neurofibromin 1)
- SETBP1 (SET binding protein 1)
- MDM2 (MDM2 proto-oncogene)
- TESK2 (testis associated actin remodelling kinase 2)
- SHISAL1 (shisa like 1)
- FZD3 (frizzled class receptor 3)
- CSE1L (chromosome segregation 1 like)
- PPP4R3B (protein phosphatase 4 regulatory subunit 3B)
- BAZ1B (bromodomain adjacent to zinc finger domain 1B)
- RUNX1-IT1 (RUNX1 intronic transcript 1)
- SLC25A37 (solute carrier family 25 member 37)
- GPR17 (G protein-coupled receptor 17)
- ADARB1 (adenosine deaminase RNA specific B1)
- INO80B (INO80 complex subunit B)
- SRPX2 (sushi repeat containing protein X-linked 2)
- SMYD2 (SET and MYND domain containing 2)
- CIAO3 (cytosolic iron-sulfur assembly component 3)
- FADS3 (fatty acid desaturase 3)
- OGFOD3 (2-oxoglutarate and iron dependent oxygenase domain containing 3)
- STAG3L4 (STAG3 cohesin complex component like 4 (pseudogene))
- BRD4 (bromodomain containing 4)
- GTF2I (general transcription factor IIi)
- ST6GALNAC4 (ST6 N-acetylgalactosaminide alpha-2,6-sialyltransferase 4)
- NCKAP1 (NCK associated protein 1)
- TK2 (thymidine kinase 2)
- AKTIP (AKT interacting protein)
- XRCC4 (X-ray repair cross complementing 4)
- PCM1 (pericentriolar material 1)
- C1orf35 (chromosome 1 open reading frame 35)
- KLHDC3 (kelch domain containing 3)
- LSR (lipolysis stimulated lipoprotein receptor)
- ATAD2B (ATPase family AAA domain containing 2B)
- FBN2 (fibrillin 2)
- NFYA (nuclear transcription factor Y subunit alpha)
- SLC7A8 (solute carrier family 7 member 8)
- CEP162 (centrosomal protein 162)
- PPP1R9A (protein phosphatase 1 regulatory subunit 9A)
- NCKIPSD (NCK interacting protein with SH3 domain)
- ATXN3 (ataxin 3)
- BAIAP2 (BAR/IMD domain containing adaptor protein 2)
- TBC1D5 (TBC1 domain family member 5)
- SYDE1 (synapse defective Rho GTPase activating protein 1)
- RAB3A (RAB3A, member RAS oncogene family)
- TFPI (tissue factor pathway inhibitor)
- TGOLN2 (trans-golgi network protein 2)
- ZBTB7A (zinc finger and BTB domain containing 7A)
- CES2 (carboxylesterase 2)
- SMAD5 (SMAD family member 5)
- TSR3 (TSR3 ribosome maturation factor)
- FLJ11292
- SFT2D2 (SFT2 domain containing 2)
- RRP1B (ribosomal RNA processing 1B)
- MXD4 (MAX dimerization protein 4)
- USP24 (ubiquitin specific peptidase 24)
- SCD (stearoyl-CoA desaturase)
- FAM13A (family with sequence similarity 13 member A)
- ING1 (inhibitor of growth family member 1)
- ACKR3 (atypical chemokine receptor 3)

Decreased expression (99):
KATNIP, TRIM66, HINFP, ORAI3, ZMAT5, MPP1, COQ3, MUTYH, SORBS3, CCNA1, PRICKLE3, ANXA2P3, P2RX5, ALPK1, GAMT, NR1H2, CYP27A1, DBF4B, EEF2KMT, TRAPPC6A, TYK2, MYO1D, NPR3, TAGLN3, LPAR3,
CNKSR1, TESPA1, BRD9, POLA2, CUL9, PPFIA3, CARD8, KIF20A, CD70, DPM2, SLC5A6, ERN2, CLCF1, ZSCAN9, DIP2A, MUC3B, IREB2, TRIOBP, APH1B, TRAIP, PLCD1, ENTPD6, PTPN6, DLL3, JUNB,
CCNT1, DNAJB2, ADAM15, LRFN4, EDEM2, SYTL2, INF2, BAK1, PPT2, TNRC6B, FLRT3, SCML2, SLC12A8, EN1, RAB11FIP1, STK25, HMG20A, GAB2, ZNF230, TUBA3D, RPUSD2, PRMT7, WDR76, NDUFAF7, CHKB,
METTL25B, NFIX, TCTN2, PARD6A, H3C2, TAB1, USP6NL, SNIP1, STXBP2, CIRSR, MTRF1, USP27X, CRYBB2P1, IRF9, CHAC1, CRADD, FAM53B, SLC29A3, PIM1, CCNO, SNTA1, WWC2, ZNHIT2, TIMM9

Gene list: mesoridazine-7256
